CRCGN015_MCF10A_48H:F03
Homo sapiens, Harmonizome dataset Carcinogenome Chemical Perturbation Carcinogenicity Signatures

diethylstilbestrol 11.16 um perturbation at 48 h in MCF10A (Carcinogenome)

Set type: small molecule perturbation
Association: gene-small molecule perturbation associations by differential expression of gene following small molecule perturbation
Measurement: gene expression by L1000 assay

Increased expression (20):
- MEF2C (myocyte enhancer factor 2C)
- ST3GAL5 (ST3 beta-galactoside alpha-2,3-sialyltransferase 5)
- METRN (meteorin, glial cell differentiation regulator)
- CEBPG (CCAAT enhancer binding protein gamma)
- HEXB (hexosaminidase subunit beta)
- RNASE2 (ribonuclease A family member 2)
- NUCB2 (nucleobindin 2)
- PYCR1 (pyrroline-5-carboxylate reductase 1)
- RBKS (ribokinase)
- TRAM2 (translocation associated membrane protein 2)
- PDK4 (pyruvate dehydrogenase kinase 4)
- NMRK1 (nicotinamide riboside kinase 1)
- SDF2L1 (stromal cell derived factor 2 like 1)
- POLR2H (RNA polymerase II, I and III subunit H)
- FXYD2 (FXYD domain containing ion transport regulator 2)
- GLDC (glycine decarboxylase)
- SERPINB8 (serpin family B member 8)
- ABCD3 (ATP binding cassette subfamily D member 3)
- MYDGF (myeloid derived growth factor)
- PLEKHJ1 (pleckstrin homology domain containing J1)

Decreased expression (59):
PSMD10, MSMO1, TES, VIM, DCK, GNAS, CHD3, KRT14, ISOC1, PCDH8, MT2A, MORF4L2, CIAPIN1, CALM2, ATG4A, PABPC1, FBXO34, IGFBP7, UBXN2B, RAPGEF6, ARL17B, WNT8B, CHGB, RPLP2, ZKSCAN7,
NANOS2, TRAT1, SIPA1, MAP1S, CD244, PDE3B, PLAG1, FLT3LG, RCAN3, HOXD9, BORCS8, LOC100533997, CTNND1, TMPRSS5, MAP9, ZMYM6, SERF1A, PCP4, NGFR, USP19, STRN4, ZMYM3, SLC66A2, SV2C, MEIS1,
PDCD10, ZNF354A, CORO2A, ZNF223, MARCKSL1, EDN2, TUBA1C, KRT5, NDST4
